Organism: Chlorocebus sabaeus
Source: BioGRID ORCS
Library: CRISPRn Targeted Library (Flynn, 2021) (CRISPRn, knockout, Cas9)
Format: Pool, positive and negative selection
Genes scored: 890
Analysis: Delta Z scores
Hit criterion: Score.1 (Z-score) < 0.0 AND Score.2 (FDR) <= 0.001 OR Score.1 (Z-score) > 0.0 AND Score.2 (FDR) <= 0.001
Study: Flynn RA (2021), PMID 33743211

Hits (190):
- ACE2: Z-score 23.9
- CTSL: Z-score 23.1
- WDR81: Z-score 16.4
- MRPS35: Z-score 13
- SPNS1: Z-score 9.97
- TRAF3: Z-score 9.96
- MPV17L2: Z-score 9.02
- SLC44A1: Z-score 9.01
- NTHL1 (nth like DNA glycosylase 1): Z-score 8.98
- DNAJA3: Z-score 8.83
- BLOC1S1: Z-score 8.73
- TFB2M: Z-score 8.21
- ABCB7: Z-score 7.92
- RNY4: Z-score 7.86
- REEP1: Z-score 7.78
- BCL2L10: Z-score 7.74
- TSPO: Z-score 7.3
- UNG: Z-score 7.14
- CYCS: Z-score 7
- ATP5PF: Z-score 6.9
- RPUSD4: Z-score 6.89
- ACADS: Z-score 6.83
- WWOX: Z-score 6.76
- SFXN1: Z-score 6.74
- SLC25A13: Z-score 6.7
- ORC1 (origin recognition complex subunit 1): Z-score 6.62
- PLN: Z-score 6.42
- COX6B2: Z-score 6.41
- USP30: Z-score 6.39
- BCAT2: Z-score 6.25
- MARS2: Z-score 6.22
- ATPSCKMT: Z-score 6.2
- WARS2: Z-score 6.2
- CASP8AP2: Z-score 6.19
- CHCHD1: Z-score 6.17
- TRIM31: Z-score 6.17
- ATP5F1A: Z-score 6.16
- ATP5F1B: Z-score 6.15
- MRPL13: Z-score 6.14
- CIAPIN1: Z-score 6.14
- ACSL5: Z-score 6.06
- CLPX: Z-score 6.04
- BCLAF3: Z-score 6.02
- SDHAF3: Z-score 5.97
- TTC19: Z-score 5.95
- MRPS18B: Z-score 5.93
- COX4I2 (cytochrome c oxidase subunit 4I2): Z-score 5.76
- BBC3: Z-score 5.73
- PNPLA4: Z-score 5.64
- PUS10: Z-score 5.61
- DELE1: Z-score 5.59
- SEPTIN4: Z-score 5.57
- ACOT13: Z-score 5.56
- PRKCD: Z-score 5.54
- LRRK2: Z-score 5.54
- PRDX3: Z-score 5.53
- ATPAF1: Z-score 5.52
- MRPL23: Z-score 5.49
- PTPMT1: Z-score 5.47
- CAVIN1: Z-score 5.46
- CSKMT: Z-score 5.43
- PI4KB: Z-score 5.41
- PLA2G4C: Z-score 5.38
- TRIAP1: Z-score 5.25
- ACSM3 (acyl-CoA synthetase medium chain family member 3): Z-score 5.24
- SIRT1: Z-score 5.24
- SLC25A28: Z-score 5.19
- PCCB (propionyl-CoA carboxylase subunit beta): Z-score 5.13
- MRPS10: Z-score 5.12
- RDH13: Z-score 5.1
- SLC25A3: Z-score 5.09
- HSD17B8: Z-score 5.06
- PLEKHN1: Z-score 5.01
- 103228792: Z-score 4.98
- MRPL41: Z-score 4.97
- POLG2: Z-score 4.97
- TMEM65: Z-score 4.86
- ACSM5: Z-score 4.85
- STARD7: Z-score -4.83
- PFDN2: Z-score -4.84
- RTN4IP1: Z-score -4.87
- AFG3L2: Z-score -4.94
- MAOA: Z-score -5.01
- MRPL3: Z-score -5.03
- QTRT1 (queuine tRNA-ribosyltransferase catalytic subunit 1): Z-score -5.06
- MTUS1 (microtubule associated scaffold protein 1): Z-score -5.11
- DNAJC30: Z-score -5.16
- AGTPBP1: Z-score -5.18
- OXCT2: Z-score -5.18
- UQCRC1: Z-score -5.22
- GPAT2: Z-score -5.29
- VRK2: Z-score -5.3
- NOD2: Z-score -5.31
- UBA1: Z-score -5.32
- AFG1L (AFG1 like ATPase): Z-score -5.33
- BOK: Z-score -5.46
- DLD: Z-score -5.48
- SDHA: Z-score -5.53
- ETNPPL: Z-score -5.54
- SCP2: Z-score -5.55
- CCN6: Z-score -5.63
- COQ2: Z-score -5.65
- MGST1: Z-score -5.66
- TRAK2: Z-score -5.67
- SDHAF1 (succinate dehydrogenase complex assembly factor 1): Z-score -5.68
- AK4: Z-score -5.72
- 103222874: Z-score -5.74
- NDUFS8: Z-score -5.74
- DGUOK: Z-score -5.76
- UQCR11: Z-score -5.82
- TIMM22: Z-score -5.82
- COX19 (cytochrome c oxidase assembly factor COX19): Z-score -5.88
- TIGAR: Z-score -5.89
- TEFM: Z-score -5.92
- REXO2: Z-score -5.94
- CABS1: Z-score -5.94
- RMND1: Z-score -5.99
- TOMM7: Z-score -6.01
- COX16: Z-score -6.08
- TRAK1: Z-score -6.09
- CYP2E1: Z-score -6.1
- LIG3: Z-score -6.22
- FKBP8: Z-score -6.26
- 103237701: Z-score -6.28
- AK6: Z-score -6.31
- TRMT10C: Z-score -6.35
- AGXT2: Z-score -6.41
- COX20: Z-score -6.46
- COX15: Z-score -6.49
- OXCT1: Z-score -6.52
- ND3: Z-score -6.53
- MRPS31: Z-score -6.55
- SECISBP2: Z-score -6.58
- HIBCH: Z-score -6.63
- MRPL50: Z-score -6.64
- SLC25A23: Z-score -6.67
- APEX2: Z-score -6.72
- DHFR2: Z-score -6.73
- MUTYH: Z-score -6.74
- MRPL15: Z-score -6.76
- SIRT5: Z-score -6.78
- GIMAP8: Z-score -6.8
- NDUFA9 (NADH:ubiquinone oxidoreductase subunit A9): Z-score -6.8
- ATP5PB: Z-score -6.81
- HADH: Z-score -6.82
- CMPK2: Z-score -6.82
- TRUB2: Z-score -6.99
- GK2: Z-score -6.99
- FTSJ2: Z-score -6.99
- BCO2 (beta-carotene oxygenase 2): Z-score -7.03
- ATP5MC1: Z-score -7.07
- SLC25A19: Z-score -7.11
- MRPL52: Z-score -7.11
- MRRF: Z-score -7.14
- DARS2: Z-score -7.15
- MRPS14: Z-score -7.29
- MRPL43: Z-score -7.3
- COQ9: Z-score -7.31
- MRPS9 (mitochondrial ribosomal protein S9): Z-score -7.32
- RSAD1: Z-score -7.36
- TST: Z-score -7.41
- NFU1: Z-score -7.41
- HSPD1: Z-score -7.46
- PRODH: Z-score -7.54
- WDR26: Z-score -7.58
- COA6: Z-score -8
- SUCLA2: Z-score -8.19
- HCCS: Z-score -8.22
- DHODH: Z-score -8.4
- PARS2: Z-score -8.5
- GFM2: Z-score -8.51
- MRPL38: Z-score -8.66
- COX7A1: Z-score -8.68
- ACADL: Z-score -8.81
- DYNLL1: Z-score -8.91
- PFDN4: Z-score -8.92
- SLC25A46: Z-score -9
- DHFR: Z-score -9.32
- MRPS33: Z-score -9.34
- TMLHE: Z-score -9.84
- RIDA (reactive intermediate imine deaminase A): Z-score -9.89
- AFG2A: Z-score -10.1
- NLN: Z-score -11
- SLC25A26 (solute carrier family 25 member 26): Z-score -11.4
- PARG: Z-score -11.6
- ACSL4: Z-score -12.2
- TOP1MT: Z-score -12.3
- HIRA (histone cell cycle regulator): Z-score -14.4
- LARS2: Z-score -19.3
- CABIN1: Z-score -30

Screen: Increased/decreased resistance to virus in Vero-E6|VERO C1008, Virus: HKU5-SARS-CoV-1-S ( bat CoV HKU5 expressing the SARS-CoV-1 spike)
A custom mitochondrial mini-pool library was used that targeted 810 mitochondrial proteins to screen for the functional impact of factors that likely associate with SARS-CoV-2 RNA. The viral screen identified genes that confer resistance (pro-viral) or sensitization (anti-viral) when targeted by sgRNAs. These are indicated by a positive Z-score for enrichment (pro-viral genes knocked out) or depletion (anti-viral genes knocked out), respectively, with a conservative significance threshold of  FDR =< 0.001.
Cells: Vero-E6|VERO C1008 (African green monkey kidney cell line)
Setup: Virus Exposure, 7 Days, Virus: HKU5-SARS-CoV-1-S ( bat CoV HKU5 expressing the SARS-CoV-1 spike)
Phenotype: response to virus
